Organism: Homo sapiens
Source: Enrichr library Sciplex Drug Perturbation Signatures 2025
Set type: genes differentially expressed after treatment with a drug or compound
Resource: https://jaspar.elixir.no/

Up-regulated or higher (500):
RELN, NECTIN2, PRKRIP1, TBC1D15, UBTF, CAPZA1, PEAK1, EGLN3, ZNF638, NBAS, HERC3, WNT5B, RBBP6, FAM3A, MED13L, ATAD2, MITF, ST3GAL2, FBXO9, PRR14L, FTL, MORC3, ZZZ3, R3HDM1, TFPI,
MRRF, NEDD4L, TUBB, OSBPL5, CD99L2, NR2C2, SACK1H, ASH1L, ZNF3, SCN9A, SMCHD1, TRIM56, DLGAP5, RCOR1, SRMS, ACTN4, ATP6V0A1, ACTR2, SPIRE1, PLEKHA8, TMEM168, MYLIP, DHRS3, SSR1, PTPRA,
SLC38A2, KATNIP, ITPK1, PIP4K2A, POLA1, MSI2, CDC42BPA, CHD4, RPL35, RABGEF1, MSN, PSPC1, LTBP4, XRCC6, DFFA, RPL10A, GATB, TCF12, PDS5B, MTO1, ADD2, CD46, PIBF1, CLYBL, MLXIP,
ARID5B, PIEZO1, HINT1, MAP4K3, MAP2K1, HEATR6, PPIG, TANGO2, RSF1, INPP4A, CENPI, PDE7A, IGF2BP2, PPP1R9B, DNPEP, KMT5B, BCAS3, MCM5, USP15, RAI14, TMSB10, POLR3A, AKAP9, VIM, PHF12,
ENO1, TPST2, DNAJC6, EDEM3, KIDINS220, FOXRED1, GAPDH, ATP5F1D, ARIH1, RERE, SERPINB9, GPS2, WNK1, ORC5, UPF1, PRKAR1B, KRT19, USP37, SEC22C, SULT1A2, PPFIA1, ZNF500, SERGEF, SH3BGRL3, RPL3,
EPC1, EIF5B, RAD51B, GATA3, SMYD2, ALG6, PLOD3, KANK2, U2SURP, TIMM50, TGFBR3, PDS5A, HNRNPR, DDX56, RCL1, TXN2, ARHGEF2, RPS4X, BZW2, FCHSD2, MAPK14, UNC13D, CUL3, NR2F2, EVI5,
EXOC4, PCNT, UBE3D, PSMA1, MCM3, ABHD18, DCHS2, FBXW11, BUB1B, ADAT2, RMND5B, BTN3A3, PCNX4, HLCS, TBC1D5, PPDPF, CLOCK, TCF7L2, KMT2E, JMJD1C, NDUFV1, TKT, FBXL17, POTEF, RREB1,
MARCHF8, CDKAL1, KLHL36, XRN1, MALRD1, RSRP1, KLHL5, SETD5, CCDC90B, PGAP6, RPS17, EIF3E, INTS12, DIAPH1, DMD, CYB5B, KIF13A, KDM3B, NSUN6, CKAP5, RFX7, TUBA1B, ATP5MC3, AGAP1, PRKCA,
CPSF1, ZMYM4, CHD6, HSP90AA1, HIP1, SLC10A7, URB1, RAB10, SLC9A1, TPM3, UBE2L3, CDK5RAP2, GTF2H3, HERC2, RPL13A, PACS1, TUG1, RERG, BRD2, APLP2, PTPRR, GTF2F2, AHCYL1, NAA15, ASPM,
HELZ, POU2F1, LBR, ARHGEF11, CRKL, TMEM63B, RPS20, BDP1, ELL2, TUSC3, EIF2AK4, PRRC2B, PARD3B, ANK1, MAP3K4, IREB2, TTC7B, NSD2, SELENOF, CMBL, PRRC2C, RPL37A, G3BP2, MTREX, HYCC2,
PKM, FAF1, RAP1GDS1, STRBP, SLK, IGHMBP2, CD81, POLK, P4HA1, VPS13B, USP47, KRIT1, PTP4A2, CHEK2, CEP152, UBL4A, CD53, PRKCB, CELF1, XPO1, YIF1B, HERC1, RBFOX2, GTF2IRD1, MEGF8,
RPLP0, CTNNAL1, UBQLN1, VPS28, ETFA, SMG7, EIF4H, SLC44A5, SF3B3, GFOD1, FNDC3A, GNL3L, SCRIB, KLHL23, NAT10, RPL18, OSBPL3, P2RX4, NR2C1, TOMM70, MRTFB, FCSK, WDR33, SEC14L1, RPS27,
ACO2, GCN1, CNTNAP2, DHCR24, SLC30A9, PPM1H, COQ4, TENM1, RCC1, ADAMTSL4, LRBA, KEAP1, CDYL, PCF11, SRBD1, CASP9, ZNF431, BTAF1, GGA2, RTN2, ABHD12, IQGAP1, PPP1R21, TCERG1, COXFA4,
OLA1, TARS3, TAF2, TLK1, ADARB1, MACF1, ZDHHC3, STAT3, TIMP1, NUDT3, IDH3B, NFIA, RHAG, UBE4A, CNNM2, SECISBP2L, SQLE, SOX6, LDHB, GTF3C1, EIF3K, TMEM131L, CMIP, FOXJ3, XPO6,
WDR4, WDR20, TRNAU1AP, ASAP1, DNTTIP1, MUSK, TASP1, N4BP2L2, ADNP, TUT4, ZHX1, SLC7A5, EPHB4, RPL32, HBG1, ADAMTS3, TGFB1, PRKAR2A, PRKDC, WDR59, LAPTM4B, RBM41, DHX9, URI1, ATP5F1B,
PEX14, SPTB, PITX1, NFE2, NONO, TMEM123, KLHDC10, PRIM2, CHD7, HSPH1, RPS11, DSTYK, DOCK8, PRKAR2B, PABPC1, UBC, ABCE1, TBC1D22A, H3-3B, SUSD1, ZFPM2, TFR2, MCM9, MKI67, FARS2,
FBXO28, PBRM1, BCR, ACTN1, AHCTF1, BCAP29, SWI5, CTNND2, APPBP2, TRIM37, RFESD, CEP120, SLC48A1, ATL2, NDUFAF6, TTF2, IGBP1, CDC73, ZNF106, STIM1, SLTM, SLC22A23, RPS6KA3, NCOA6, ZNF124,
HNRNPH1, ARLN, PSMD1, EP300, CDK6, MPG, FBXO34, IQGAP2, ALMS1, AHSA1, SUCLG2, ATXN7L3B, VPS72, ENOSF1, CSPP1, BACH2, ZNF770, CDK4, NUFIP2, MRPS25, MYO1D, COX5B, RAPGEF1, TAOK1, AP1S2,
PHB2, IDE, GNPTAB, CHST11, GAB2, STAT5B, SLC25A1, ACER3, ADD3, HCFC1, AFG3L2, SND1, SMG1, NSMCE2, POM121, MRPL13, MRPS27, RBSN, SF3B1, CCDC91, AFF1, ZNF654, TYW1, B4GALT5, TEC,
TMED8, SYNJ2, SETD2, ENSA, PRPF40A, CACYBP, NCOA1, VKORC1L1, ZC3H18, ABL1, DNAJA1, FPGS, DEK, TRAPPC9, RHEB, HNRNPA1, NR6A1, CAPZB, ACSL4, SERBP1, HDGF, FLNA, CMSS1, SLC6A8, LDHD

Down-regulated or lower (499):
ABCC1, ABCC4, ABCC5, ABL2, ACAP2, ACSM3, ACSS2, ADGRE5, ADGRV1, AFG1L, AFTPH, AGO3, AHI1, AIG1, AKAP8L, AKIRIN1, ANK3, ANKRD11, ANKRD12, ANKRD13A, ANKRD17, ANO10, ANTXR2, ANXA7, AP3B1,
ARFGEF2, ARG2, ARHGAP11A, ARHGAP35, ARHGAP6, ARID1B, ARID2, ARID3B, ARL15, ARL5A, ARL6IP6, ARPC2, ATAD2B, ATP11A, ATP2A2, ATP2B4, ATP5MG, AVL9, BAIAP2L1, BAZ1B, BCAT1, BMP2K, BRAF, BRK1, BSG,
BUB1, CALN1, CALU, CAMKMT, CANX, CAP1, CAPRIN1, CARS1, CASS4, CBFA2T2, CBFA2T3, CBL, CCAR1, CCDC12, CCDC137, CCDC88A, CCNI, CCNY, CD2AP, CD58, CDC25C, CDC45, CDH12, CELF2, CENPO,
CEP192, CEP57, CEP85, CERT1, CFLAR, CHCHD3, CHIC2, CHKA, CHPT1, CLINT1, CNOT1, CNOT10, CNST, COMMD10, COPB1, COPE, CORO1C, COX8A, CPAP, CPEB1, CPQ, CRADD, CSDE1, CSE1L, CSNK1A1,
CXXC5, DAND5, DBT, DCAF10, DCAF6, DCP1A, DCP2, DDOST, DDX10, DDX46, DENND1A, DHRS7B, DIAPH3, DLGAP3, DNA2, DNAH14, DNAJC9, DPEP2, DSG2, DTNBP1, DUSP16, DYNC1H1, ECPAS, EEF1D, EIF1,
EIF2AK3, EIF2S3, EIF3B, EIF3H, EIF4G1, EIF4G2, EIF4G3, ELOF1, ELOVL5, EML4, ENPP3, EPB41, EPS15, ERCC6, ERI1, ERP44, EXPH5, EZH2, FAM13A, FAM193A, FANCD2, FANCI, FBXL13, FBXW7, FCHO1,
FGF13, FKRP, FLNB, FLNC, FNIP2, FOXK2, FOXN2, FRS2, FRYL, FUBP1, GALNT11, GBE1, GCLC, GCLM, GDI2, GDNF, GIGYF2, GLB1, GLG1, GLMN, GMDS, GNAQ, GNPDA1, GOLGA4, GON4L,
GPBP1L1, GPR137, GSR, GSTP1, GTF2H1, GYS1, H2AZ2, H2BC15, H4C8, HBG2, HBS1L, HDAC1, HDAC8, HEPH, HIPK3, HIRA, HIVEP1, HM13, HMGCS1, HNRNPAB, HNRNPLL, HSP90B1, HSPA5, HSPA9, IGF2BP1,
IGF2BP3, ILRUN, IMMP2L, IMMT, INTS2, INTS4, ITFG1, ITPR1, ITPRIP, JARID2, KANSL1, KAT6A, KCMF1, KCTD20, KHDRBS1, KIF20B, KIF4A, KIZ, KMT2A, KPNB1, KSR1, LARP1, LARS1, LARS2, LCLAT1,
LIMS1, LMAN1, LMNB1, LOC112694756, LONP1, LRCH3, LUZP1, MACC1, MAN1A2, MAP1B, MAP3K2, MAPK1, MAPK6, MAPRE2, MARCHF6, MAST4, MBNL1, MBTD1, MCPH1, MCU, MDM2, MED13, MED14, MEF2C, MEIS1,
MEIS2, METAP1, MFSD11, MICU2, MIER1, MINK1, MKLN1, MLLT10, MMS19, MPP2, MRPS18B, MTHFR, MTPN, MYO18B, MYO19, MYO9A, MYSM1, NAA40, NAP1L4, NCEH1, NCK1, NDUFS1, NDUFS4, NEK1, NETO2,
NFATC2IP, NFX1, NIBAN1, NIPBL, NME7, NOL4L, NOL8, NR3C1, NRDC, NUP58, NUP98, OCIAD1, ODR4, OGA, OPA3, OPHN1, OTUD4, OTUD7B, PACSIN2, PARG, PCGF5, PDCD10, PDIA3, PFKFB3, PHC3,
PHKB, PI4KA, PIAS1, PICALM, PIGN, PIGU, PIK3CB, PITPNM2, PLIN3, PNISR, POLA2, POLE2, POT1, PPIB, PPIL2, PPM1F, PPME1, PRELID2, PRKCSH, PRMT3, PSMC2, PSMD14, PTDSS1, PTGES3, PTPN12,
PTTG1IP, RAB11FIP1, RAB27A, RAB27B, RAB5A, RABGAP1L, RAD18, RALGAPB, RANBP9, RAPGEF2, RBM15, RBM33, RFX3, RHOBTB3, RICTOR, RNASE3, RNF216, RNF34, RNGTT, ROBO2, RORA, RPL23A, RPL30, RPLP1, RPRD2,
RPS12, RSBN1L, RTN3, RTN4, RUNX1, RUVBL2, RYBP, SACK1D, SAMSN1, SASH1, SATB2, SCAF11, SCAF8, SCAND3, SCFD2, SCMH1, SDHB, SEC11A, SEC24A, SEC24B, SEC31A, SEL1L3, SENP7, SESN1, SF3A3,
SFPQ, SHPRH, SLC16A1, SLC25A21, SLC25A37, SLC25A42, SLC31A1, SLC35D4, SLC38A1, SLC38A10, SLC4A2, SLC7A11, SLC7A6, SLMAP, SMARCA4, SMIM44, SMYD3, SNX1, SNX5, SNX9, SOS1, SPATS2, SPTBN1, SREBF2, SRPK2,
SRSF10, SSBP2, SSBP3, SSBP4, ST6GAL1, ST7L, STAMBP, STON2, STRN, STX12, STXBP4, SUGP2, SUMF2, SYCP2, SYNRG, SZRD1, TAC4, TAF3, TANGO6, TAOK3, TAPBP, TASOR2, TBC1D22B, TBX18, TDRD3,
TERF2, TES, TET3, TFCP2, TFRC, TGFBR1, THRAP3, TMC6, TMEM135, TMEM165, TMEM181, TMEM184B, TMEM230, TMEM267, TNFAIP8, TNKS, TNPO1, TNPO2, TNPO3, TOMM20, TP53BP1, TRIM24, TRRAP, TSLIG1, TTC17,
TYK2, UBA6, UBAP2, UBAP2L, UBE2E1, UBE2G1, UBE2G2, UBE4B, UBR1, UBR3, UBXN4, UCK2, UFD1, UGGT2, UQCC1, USP24, USP32, USP34, USP6NL, USP8, USP9X, VASP, VAV1, VCL, VPS13C,
VPS13D, VPS41, VTA1, VTI1A, WAC, WARS1, WDFY2, WWC2, YES1, YWHAE, YY1AP1, ZC3HC1, ZFAND3, ZFR, ZMYND8, ZNF121, ZNF347, ZNF445, ZNF586, ZNF609, ZNF83, ZRANB2, ZSCAN5A, ZYG11A

Gene list: K562 INIPARIB 10NM 24H
